# DMRT1 KO MOUSE GSE27261 CREEDSID GENE 2740 DOWN

Organism: Mus musculus (genes given as human orthologs)
Source: ChEA3 benchmark signatures
Content: genes that go down after a single transcription factor is knocked out, knocked down or overexpressed (GEO study)

Genes (264):
AKAP4 HSF5 LELP1 TTC39A PHF7 TMEM225 SPATA1 COX6B2 SPEM1 PGK2 TEKT4 RNF133 FAM221B FABP12 FBP1 GSTT4 SPINK2 ANKRD42 LDHAL6B SSMEM1 PTCHD3 CDKN3 CDRT4 DNAJC5B NOXRED1
ADAD1 RNASEH2A SAXO4 PDCL2 CSNK1G2 ASB17 ODF2 SGF29 SPATA21 SPATA7 GK2 ENKUR TNP2 CABS1 ACTL9 PRPS1L1 ATP8B3 SCP2D1 ODF4 USP2 TSACC PAPOLB GALNTL5 SQOR GTSF1
NME5 LRRC34 ADAM18 TXNDC8 AK7 TEX35 RSPH1 IQCF5 CCDC136 PRKCQ TSNAXIP1 PHACTR1 MORN5 SPATA6 SPATA4 FAM229B DNAJB7 CFAP36 NUDT4 CFAP144P1 PFN4 RANGRF H1-9P TENT5C PKIB
IQCF1 GTF2A1L CEP57 PRSS55 UBXN6 OAZ3 ACOT7 BANF2 CSHL1 ASNSD1 CIRSR HASPIN ADAM32 CENPV ATP1A4 BBS5 FBXW10 IRGC AK8 CATSPERT SMIM23 GTSF1L GSG1 UBR7 LYZL1
HSPB9 ADAM3A SPAG6 LYAR RNF139 SPMIP10 CHCHD6 SPAM1 ROPN1L SLC16A7 PTPMT1 CFAP263 AIF1 DNAJB13 POLR1HASP GARIN3 KIF2B DDI1 PACRG SMCO2 PGAM2 EQTN CCDC38 LYZL6 TBC1D21
ATG9A CDC34 CATSPER1 KCNE3 CCDC54 MLF1 PDILT ADAM2 PLAAT5 H2AB1 CAGE1 MARCHF11 PUDP CETN1 CAPZA3 STAT4 AKAP3 IQCF3 IZUMO3 NME8 ASRGL1 NLRP14 EID3 EXOC6 MDH1B
SLC22A16 UBQLN3 CCDC70 DDX20 TNP1 MEA1 SEPTIN12 PIWIL1 GARIN2 PHKG2 GAPDHS RNF151 SPATA19 TOMM20L UPF3A CCER1 SLC2A5 CHN2 ZNHIT1 LRRC74A REEP6 TMEM190 ZBBX IFT140 CIMIP4
MEIG1 SPACA1 TEX29 CREB3L4 DYNLT5 HMGB4 TSSK1A PRM1 SPA17 CRISP2 YBX3 STARD6 EFHC1 LDHA DKKL1 CLGN ACTG2 PIGF ANKRD61 LYPD4 OSCP1 PRM2 TEKT2 ACSBG2 PRR30
MAEL TESK1 TMSB15A H1-7 SORD TRIM36 RIMBP3 ZMYND10 TTC29 FHL5 ODAD4 BEST1 DIS3L PIH1D2 ERICH6 CCDC185 FTMT DYNLT2B PMFBP1 PRSS58 TCFL5 CIMIP2A GARIN1B SMCP PROCA1
IQUB SPZ1 CATSPERZ HMOX2 TSSK2 ST6GALNAC2 SEPTIN4 CBY2 LDHC NT5C1B IFT74 TXNDC2 UBE2U CFAP69 QRICH2 MYL10 HAUS1 HSPA1L CST8 EFCAB3 MORN2 SPATA24 ACRV1 DMRTB1 SVIP
TCP11 DYNLRB2 GSTM5 WDR64 ADAM5 CSNK2B DDX25 NUDT18 DNAAF1 SPATA33 TULP2 HSBP1L1 TMCO2 SYCE1
